Organism: Homo sapiens
Source: Harmonizome dataset Tahoe Therapeutics Tahoe 100M Perturbation Atlas
Set type: drug perturbation
Association: gene-drug perturbation associations by differential expression of gene following drug perturbation
Measurement: gene expression by RNA-seq

Increased expression (100):
KCNMA1 TRIO SERPINE1 UACA FNDC3B SEPTIN9 SMAD3 AKAP12 NAV2 FMNL2 MACF1 MYH9 RERE ZFP36 AKT2 PCBP2 AFAP1 EEPD1 MYOF HSP90AB1 SDK1 SUPT5H FBL CTBP2 ICAM1
PDE10A MSN ASAP2 PTK2 HNRNPA2B1 SPAG9 EIF4G2 CDK19 ANKRD11 ENO1 ATP13A3 CRIM1 SMG1 NCOR2 APLP2 CD109 HMGA1 PKM DST MED13L PTPRJ HSP90B1 SPTBN1 TNS3 UBC
ITGA2 HIVEP3 DGKD APP GRK5 MYO10 ADAM17 AGAP1 HPCAL1 XPO1 JMJD1C ARHGAP32 HSP90AA1 ZNF292 HSPG2 ERO1A LDHA TPM3 YAP1 POTEF MCL1 AHNAK HUWE1 SPATS2L WNK1
IGF2BP2 NHSL1 SLC4A7 L1CAM IGF2BP3 TBC1D8 HIPK2 RNF220 ESYT2 CMIP TMEM123 MEF2A YWHAQ FLNB ARHGAP26 KMT2A ATXN1 IBTK SNX14 MYBL1 NR6A1 AFDN RTN4 ARHGEF12 LRRFIP1

Decreased expression (100):
- RPS16 (ribosomal protein S16)
- VCL (vinculin)
- RPLP1 (ribosomal protein lateral stalk subunit P1)
- GAPDH (glyceraldehyde-3-phosphate dehydrogenase)
- VIM (vimentin)
- TMSB10 (thymosin beta 10)
- EIF1 (eukaryotic translation initiation factor 1)
- RPS3 (ribosomal protein S3)
- CARD18 (caspase recruitment domain family member 18)
- MT2A (metallothionein 2A)
- ACTG1 (actin gamma 1)
- LOC102724023 (glutamine amidotransferase class 1 domain containing 3B)
- ASNS (asparagine synthetase (glutamine-hydrolyzing))
- RPL26 (ribosomal protein L26)
- RPS12 (ribosomal protein S12)
- ZNF780B (zinc finger protein 780B)
- RPL37A (ribosomal protein L37a)
- EGR1 (early growth response 1)
- RPL35A (ribosomal protein L35a)
- GARS1 (glycyl-tRNA synthetase 1)
- ZBTB20 (zinc finger and BTB domain containing 20)
- RPL12 (ribosomal protein L12)
- SAMD4B (sterile alpha motif domain containing 4B)
- CD44 (CD44 molecule (IN blood group))
- FHL2 (four and a half LIM domains 2)
- RPS8 (ribosomal protein S8)
- ARL6IP1 (ARL6 interacting reticulophagy regulator 1)
- LOC112694756 (uncharaterized LOC112694756)
- RPS19 (ribosomal protein S19)
- RPLP2 (ribosomal protein lateral stalk subunit P2)
- RPS27 (ribosomal protein S27)
- SLC7A11 (solute carrier family 7 member 11)
- RPL11 (ribosomal protein L11)
- PHF14 (PHD finger protein 14)
- EIF2S2 (eukaryotic translation initiation factor 2 subunit beta)
- KLF6 (KLF transcription factor 6)
- TPT1 (tumor protein, translationally-controlled 1)
- RPL30 (ribosomal protein L30)
- RPL36 (ribosomal protein L36)
- VDAC1 (voltage dependent anion channel 1)
- RACK1 (receptor for activated C kinase 1)
- INTS6 (integrator complex subunit 6)
- RPL31 (ribosomal protein L31)
- ATF6 (activating transcription factor 6)
- RPS27A (ribosomal protein S27a)
- MYO9A (myosin IXA)
- RPL28 (ribosomal protein L28)
- RPL4 (ribosomal protein L4)
- FTL (ferritin light chain)
- NUP98 (nucleoporin 98 and 96 precursor)
- SMURF2 (SMAD specific E3 ubiquitin protein ligase 2)
- NABP1 (nucleic acid binding protein 1)
- RPS24 (ribosomal protein S24)
- RPL35 (ribosomal protein L35)
- STXBP5 (syntaxin binding protein 5)
- MYL12A (myosin light chain 12A)
- TAF1D (TATA-box binding protein associated factor, RNA polymerase I subunit D)
- OSMR (oncostatin M receptor)
- RPL37 (ribosomal protein L37)
- RASAL2 (RAS protein activator like 2)
- WSB1 (WD repeat and SOCS box containing 1)
- NPC1 (NPC intracellular cholesterol transporter 1)
- MED29 (mediator complex subunit 29)
- TBCA (tubulin folding cofactor A)
- RPL34 (ribosomal protein L34)
- RPL17-C18orf32 (RPL17-C18orf32 readthrough)
- RBBP6 (RB binding protein 6, ubiquitin ligase)
- RPL7 (ribosomal protein L7)
- TMEM41B (transmembrane protein 41B)
- EIF4G3 (eukaryotic translation initiation factor 4 gamma 3)
- NSRP1 (nuclear speckle splicing regulatory protein 1)
- CNRIP1 (cannabinoid receptor interacting protein 1)
- BPTF (bromodomain PHD finger transcription factor)
- ELL2 (elongation factor for RNA polymerase II 2)
- BMAL2 (basic helix-loop-helix ARNT like 2)
- RPLP0 (ribosomal protein lateral stalk subunit P0)
- RPS5 (ribosomal protein S5)
- ZC3H6 (zinc finger CCCH-type containing 6)
- PRKN (parkin RBR E3 ubiquitin protein ligase)
- RPS6 (ribosomal protein S6)
- NCEH1 (neutral cholesterol ester hydrolase 1)
- UQCRB (ubiquinol-cytochrome c reductase binding protein)
- SCD (stearoyl-CoA desaturase)
- ZNF546 (zinc finger protein 546)
- RPL32 (ribosomal protein L32)
- RPL23 (ribosomal protein L23)
- EIF5B (eukaryotic translation initiation factor 5B)
- CDK13 (cyclin dependent kinase 13)
- IER3 (immediate early response 3)
- RPS2 (ribosomal protein S2)
- NFX1 (nuclear transcription factor, X-box binding 1)
- RPL19 (ribosomal protein L19)
- PPP1CC (protein phosphatase 1 catalytic subunit gamma)
- RPL18 (ribosomal protein L18)
- CAVIN1 (caveolae associated protein 1)
- NACA (nascent polypeptide associated complex subunit alpha)
- SEC22A (SEC22 homolog A, vesicle trafficking protein)
- ARHGAP29 (Rho GTPase activating protein 29)
- LGALS1 (galectin 1)
- YBX3 (Y-box binding protein 3)

Gene set: Dapagliflozin ((2S)-1,2-propanediol, hydrate)_PANC-1
Dapagliflozin ((2S)-1,2-propanediol, hydrate) perturbation in PANC-1 cell line (Tahoe Therapeutics)
